GSE146982 3 V 5 METFORMIN HUMAN
Homo sapiens, Enrichr library RummaGEO DrugPerturbations 2025

Study: GSE146982
Set type: genes differentially expressed after treatment with a drug or compound
Resource: https://rummageo.com/

Up-regulated or higher (405):
AASDHPPT, ABCD3, ABLIM3, ACTR3, ADAM19, ADD1, ADGRE5, AGPAT3, AGRN, AIDA, AIG1, AK5, AKT1, ALG6, ALG8, AMMECR1, ANPEP, ANXA6, AP2M1, APOBEC3B, APOL2, ARHGEF35, ARHGEF40, ARL6IP1, ARPC2,
ASF1B, ATG5, ATL1, ATP6V1H, B3GALT6, B4GAT1, BCAT1, BMAL2, BMP1, BNIP3, BRD3OS, BRD7, BRINP1, BUB1, BUB1B, C1QTNF1, C5orf15, CABLES1, CACYBP, CALM1, CALM3, CALR, CAPN2, CAPZA1, CARD10,
CASK, CAV1, CAV2, CCNA1, CCNA2, CCNB1, CCND1, CCZ1B, CD276, CD70, CDC45, CDC6, CDH2, CDK1, CDKL1, CDKN2C, CENPN, CENPO, CEP41, CEP43, CFH, CHID1, CHRNA10, CHST14, CIP2A,
CITED2, CKAP2, CKAP4, CLDN1, CLSTN1, CNDP2, CNRIP1, COL5A3, COL6A1, COL6A2, CPNE2, CRLS1, CRYZ, CSF1, CSF2, CSTF2, CTNNA1, CTNNAL1, CTSZ, CTTNBP2, CXCL1, CXCL8, CYB561, CYB5R3, CYREN,
DARS1, DCDC2, DCPH1, DCTN1, DDOST, DEGS1, DEPDC1, DGCR2, DHFR, DIAPH1, DKK3, DLGAP5, DNAAF5, DNAJB12, DNAJC8, DPYSL3, DSN1, EFEMP2, ELOC, ERBB2, ERCC6L, ESPL1, ESYT1, EXO1, EXOSC10,
EXT1, EXTL2, F3, FBXO5, FEN1, FGFRL1, FOXM1, FSTL1, FUS, FUT4, FZD6, FZD8, G0S2, GALNT1, GALNT2, GALNT3, GINS1, GINS2, GINS3, GLO1, GLS2, GNA12, GNAI2, GPC4, GTSE1,
H2AZ2, HAT1, HAUS8, HDAC1, HECTD3, HLA-A, HMGB1, HMGN1, HMGN2, HMMR, HNRNPA2B1, HNRNPK, HOMER2, HOXD1, HSPA12A, HYOU1, ICMT, ILRUN, IPO13, ITGA5, JPT2, KCTD14, KIF11, KIF20A, KIF2C,
KIF4A, KIFC1, LAMB3, LAMP1, LAPTM4B, LDHA, LDLRAP1, LGALS3BP, LIMA1, LIMK1, LIPG, LMBR1, LMNB1, LMNB2, LOXL1, LOXL2, LPXN, LYN, LYRM2, MACROH2A1, MAD2L1, MAGEA12, MAGT1, MAMDC2, MAP3K5,
MAPKAPK3, MCM3, MCM4, MCM6, MCM7, MED22, MELK, MESD, MID2, MMP14, MOXD1, MRS2, MSRB3, MTAP, MYCBP, MYCBP2, MYO1D, NACC1, NAE1, NAP1L4, NASP, NCAPD2, NCAPG, NCAPG2, NCAPH,
NDC80, NDN, NEFL, NFE2L3, NMI, NPTN, NT5E, NTNG2, NUCB2, NUF2, NUP88, NUSAP1, NXN, OGDH, ORC3, OTUB2, P3H3, P4HA2, P4HB, PACSIN2, PAICS, PARVA, PAX8, PCDHGC3, PDAP1,
PDCD10, PDCD1LG2, PDGFB, PDGFC, PDHA1, PDIA3, PDIA4, PEX19, PEX3, PFAS, PGAM4, PGK1, PIEZO1, PIGG, PITRM1, PITX2, PLCB3, PLK1, PLOD1, PLOD2, POMGNT1, PPP1R9B, PPP2R5D, PPP6R2, PRC1,
PSMD1, PTGFRN, PWWP3A, RAB2A, RAB38, RAB9B, RACGAP1, RAD21, RAD54B, RAI1, RBBP7, RFC5, RGS20, RIC8A, RMDN1, RNF216, RNF26, RPN2, RPS6KA1, RRM2, RSU1, RTL8B, SACK1D, SAMHD1, SAPCD2,
SDC2, SDC3, SEC14L6, SEMA6A, SEPTIN2, SEPTIN7, SETD4, SFPQ, SIRPA, SIRT5, SLC16A2, SLC1A4, SLC25A13, SLC25A24, SLC2A1, SLC30A9, SLC35B2, SLC35C1, SLC35F5, SLC39A8, SLC43A3, SLC6A8, SLC9D1, SLCO4A1, SMARCA4,
SMARCA5, SMARCAL1, SMIM10, SNAI2, SNTB1, SNX6, SOD3, SPANXA2, SPATS2L, SSBP3, SSR1, ST3GAL2, ST8SIA2, STAC, STARD8, STAT1, STAT6, STK10, STK38, STMN1, SUN2, SUSD1, SYAP1, SYTL3, TAC4,
TAF1C, TAGLN3, TBC1D3I, TBC1D9B, TCF19, TFDP1, TGFBI, THOC7, TM4SF18, TM9SF2, TMED10, TMEM273, TMPO, TNF, TNFRSF14, TNFRSF9, TOR1B, TPM1, TPMT, TPST1, TPX2, TRAPPC3, TRDMT1, TRIOBP, TSPAN13,
TTF2, TTK, TUBB, TUBB6, TWSG1, TXNDC5, TYMS, UBA3, UBE2J1, UBE2K, UBE2V2, UHRF1, UPRT, USP13, UXS1, UXT, VAMP3, VOPP1, VPS52, VRK1, XXYLT1, YWHAB, YWHAE, YWHAQ, YWHAZ,
ZBED1, ZC3H7B, ZCCHC17, ZNF816, ZWINT

Down-regulated or lower (1328):
AARS1, ABCA3, ABCA5, ABCC2, ABCC3, ABCG1, ABCG2, ABHD17C, ABHD4, ABI2, ACAA2, ACBD3, ACBD5, ACSF2, ACSM3, ACSS1, ACSS2, ACTMAP, ACVR1B, ACVR2B, ADA, ADAM23, ADAMTS10, ADCY1, ADD2,
ADGRB1, ADGRL1, ADIPOR1, ADNP2, ADPRM, ADRA2C, ADSS1, AEN, AFAP1L2, AGFG1, AGR2, AHDC1, AHNAK2, AHRR, AK3, AK7, AKAP12, AKR1B10, AKR1C1, AKR1C2, AKR1C3, AKT2, ALDH1A1, ALDH2, ALDH3A1,
ALDH3A2, ALDH3B1, ALX1, AMBRA1, AMZ2, ANKRD13D, ANKRD18A, ANKRD30A, ANXA4, AOC2, APLP1, APOC1, APOH, AREG, ARFGEF3, ARHGEF18, ARHGEF2, ARHGEF28, ARID3A, ARL5B, ARL8A, ARRB2, ARRDC2, ARSG, AS3MT,
ASAH1, ASB1, ASNS, ASPDH, ASPNAT, ASPSCR1, ASTN2, ATAD1, ATAT1, ATF3, ATF4, ATN1, ATP1B1, ATP2A2, ATP2A3, ATP6V0A1, ATRNL1, ATXN2, ATXN2L, AUH, AVPI1, AXIN1, B3GALT2, B3GNT3, B4GALT4,
BAG1, BAG4, BAIAP2L1, BAIAP2L2, BAX, BAZ2A, BBC3, BCAM, BCAS3, BCAS4, BCHE, BCKDHA, BCL11B, BCL2L1, BCL2L2, BCL6, BCL7A, BEGAIN, BEX2, BIRC7, BLOC1S2, BLVRB, BMERB1, BMP6, BMP7,
BOD1, BRD4, BRF2, BRIP1, BRSK1, BSPRY, BTBD3, BTG1, BTN3A3, C12orf57, C12orf76, C15orf61, C19orf81, C1orf115, C1orf21, C1orf56, C1QTNF4, C1R, C1S, C20orf96, C5, C5orf63, C6orf136, C9orf72, CA12,
CA8, CACNA1D, CACNA1G, CACNA1H, CACNB3, CACNG4, CACNG6, CACNG7, CADM4, CALCOCO2, CALML6, CAMK2D, CAMK2N1, CAMLG, CAMSAP3, CAMTA2, CAPN12, CAPN5, CARMIL3, CARS1, CASKIN1, CBX8, CCDC33, CCDC9, CCNB1IP1,
CCND3, CCNG1, CCNH, CCNT1, CCPG1, CD302, CD55, CD68, CD9, CDC25B, CDC37L1, CDHR5, CDK20, CDK7, CDKL2, CDKN2AIP, CDON, CDPF1, CDR2, CEACAM19, CEACAM7, CEBPB, CEBPG, CELA2B, CELSR3,
CENPV, CERKL, CERS4, CERS6, CFAP73, CGREF1, CHCHD10, CHFR, CHGA, CHGB, CHL1, CHMP1B, CHMP2A, CHORDC1, CHST13, CHST7, CITED4, CLASRP, CLDN2, CLEC4A, CLN8, CLU, CMIP, CMTM8, CNDP1,
CNKSR2, CNNM2, CNOT3, CNTFR, CNTN1, CNTNAP3, CNTNAP3B, CNTRL, COCH, COL1A1, COL20A1, COL26A1, COL4A5, COL4A6, COL5A1, COL5A2, COLEC11, COPS2, COQ8B, CORO2A, COX14, COX15, COX6B1, COX6B2, COX7A2L,
COX7C, CPEB4, CPLX2, CPNE4, CPNE7, CPT1A, CRACD, CREBRF, CREG1, CRLF3, CROCC2, CSAD, CSGALNACT1, CSGALNACT2, CSNK2A2, CSRP1, CSTF1, CTIF, CTSL, CTU1, CUL4B, CXADR, CYB5A, CYBRD1, CYFIP2,
CYP24A1, CYP26B1, CYP2A6, CYP2S1, CYP3A5, CYP4F11, CYP4F12, CYP4F3, CYSTM1, D2HGDH, DAPK2, DAZAP2, DBNDD2, DCAKD, DCLK2, DCST2, DCTN6, DCUN1D3, DDB2, DDIT3, DDR1, DDX59, DEDD2, DELE1, DEPDC7,
DHH, DHRS7, DHX40, DIMT1, DIPK1B, DKK1, DKKL1, DLGAP4, DLL1, DMAC2, DNAJA2, DNAJB9, DNAJC12, DNAJC22, DNAJC25, DNM1, DOK4, DPYSL5, DSPP, DSTN, DTX2, DTX3, DUSP12, DUSP4, DUSP5,
DYRK2, EBF4, ECH1, ECHDC3, EDA2R, EDN2, EEF1A1, EEF1AKMT3, EEF2, EEIG1, EFL1, EFNA1, EFNA3, EIF1, EIF1B, EIF2A, EIF2S2, EIF3L, EIF4A2, EIF4B, ELF3, ELL, ELOVL7, EMB, EML2,
EMP1, ENO3, ENTREP2, EPAS1, EPB41L5, EPHA10, EPHB4, EPHX1, EPHX2, ERBB4, ERICH6B, ERLN, ERN1, ERO1B, ETF1, ETFA, ETFB, ETNK1, ETS2, ETV3, ETV4, ETV5, EVA1C, EVPL, EXOSC5,
EYA4, EZH1, F2R, F2RL1, F2RL2, F5, F8, FA2H, FAM107B, FAM110C, FAM131A, FAM133A, FAM171B, FAM219B, FAM24B, FAT3, FBL, FBLN1, FBN2, FBXL16, FBXO17, FBXO22, FBXO44, FBXO46, FCGRT,
FCHO1, FDFT1, FDXR, FEM1B, FEZ2, FGD6, FGFR1, FGL1, FHIP2A, FLT4, FMN2, FNBP4, FOXA2, FOXC1, FOXD3, FOXE1, FOXF2, FOXK1, FRAS1, FST, FSTL4, FTL, FUOM, FUT3, FUZ,
FZD9, GAA, GAB2, GABARAPL1, GABRA5, GABRB3, GABRE, GAD1, GADD45A, GALC, GALNT15, GARRE1, GARS1, GATAD1, GATAD2B, GCFC2, GCLC, GCNT3, GCSAM, GDF15, GDI1, GFER, GFPT1, GGNBP2, GGT1,
GGT5, GIT1, GJA1, GKAP1, GKN1, GLIS2, GLRX, GNA13, GNAI1, GNPDA1, GNRH1, GOLGA2, GOLPH3L, GOLT1B, GP6, GPATCH1, GPCPD1, GPNMB, GPR20, GPR27, GPR37, GPR75-ASB3, GPRC5A, GPRIN2, GPRIN3,
GPX2, GRAMD1A, GRAMD1B, GRB7, GREB1, GRID1, GRIN2D, GRPEL2, GSDMB, GSK3A, GSN, GSPT2, GSR, GSTP1, GTF2IRD1, GYG2, GZMM, H1-0, HAP1, HAPLN3, HAPSTR1, HCN2, HDAC5, HEATR6, HERPUD1,
HEXB, HEXIM1, HEYL, HFM1, HHEX, HHIPL2, HID1, HIF1A, HINT3, HIPK4, HLA-DMB, HLF, HMBOX1, HMGA1, HMGCLL1, HMGCR, HMX1, HNF1A, HNRNPLL, HORMAD1, HOXC13, HPGD, HR, HRH2, HRK,
HS1BP3, HS3ST3B1, HSD17B11, HSD17B14, HSD17B4, HSD17B8, HSF2, HSPA2, HTR1D, IAH1, ICA1, ID3, IER3, IER5, IER5L, IGBP1, IGF1R, IGF2BP1, IGFBP2, IGFBP4, IGSF11, IL12A, IL18, IL6R, INA,
INF2, INO80B, INSL3, INSL4, INSR, INTS10, IQGAP2, IQSEC2, IRAK2, IRF2BP1, IRGQ, IRX2, ISCU, ISG20, ISL2, ISYNA1, ITGA10, ITGB4, ITPRIP, ITSN2, JAG2, JAK3, JMY, JUND, JUP,
KANSL1, KATNBL1, KAZALD1, KCMF1, KCNC3, KCND1, KCNF1, KCNG1, KCNK1, KCNN2, KCNN4, KCNQ2, KCTD13, KCTD15, KDELR1, KDM3A, KDM5B, KDM5C, KDM6B, KDM7A, KHDC4, KIAA0319, KIF26A, KIF3C, KIFC3,
KISS1, KLF13, KLF16, KLF2, KLF5, KLF9, KLHL11, KLHL24, KLHL28, KMT2B, KMT5C, KNDC1, KRT10, KRT18, KRT7, KRT8, KRT81, KSR1, KYNU, LACTB, LAGE3, LAMA5, LAMB1, LARP6, LATS2,
LDB2, LDLR, LDOC1, LENG8, LENG9, LETMD1, LGALS9C, LGALSL, LHFPL5, LHX2, LHX6, LIF, LIMCH1, LIMD1, LIN7A, LIPH, LITAF, LLGL1, LLGL2, LMCD1, LMTK3, LOC100288966, LOC102724428, LONP1, LONRF1,
LONRF2, LPCAT4, LPGAT1, LRFN1, LRFN4, LRIG2, LRP10, LRP1B, LRP3, LRRC4B, LRRC8A, LRRK2, LSM11, LSM14A, LTA4H, LTAP1, LTBR, LZTS3, MACROH2A2, MAFF, MAFG, MAFK, MAML3, MAP1LC3A, MAP2K3,
MAP3K10, MAP3K12, MAP3K15, MAP7, MAPK6, MAPRE3, MAPT, MARK2, MBD6, MC1R, MCU, MDM2, MED26, MED8, MEF2D, MEGF9, MEIS3, MEST, METAP2, METTL25B, MFF, MFGE8, MFHAS1, MGAM, MGAT5B,
MGMT, MGST1, MIDN, MINDY2, MISP, MKNK2, MKRN1, MLPH, MLXIPL, MNT, MOGAT3, MORC4, MOSMO, MPHOSPH10, MPRIP, MRPL10, MS4A6A, MSI1, MSI2, MSL3B, MSMO1, MST1R, MSX2, MTHFD2, MTMR4,
MTURN, MTUS1, MUC16, MUC5AC, MUC5B, MXD1, MXI1, MYADM, MYC, MYEOV, MYH14, MYNN, MYO15B, MYRF, MZF1, N4BP2L1, NAA16, NAB2, NACA, NALF2, NAP1L1, NAT14, NBPF10, NBR1, NCOA3,
NCOA7, NDEL1, NDUFS4, NEBL, NECTIN2, NEO1, NFATC1, NFE2L2, NFKBIB, NGEF, NHERF2, NHSL3, NINJ1, NINL, NIPA1, NKRF, NKX2-8, NLRP2, NME3, NME4, NOA1, NOAZFP, NOB1, NOP53, NPAS1,
NPAS2, NPPC, NPRL3, NQO1, NR0B1, NR1D1, NR4A1, NR4A3, NRCAM, NRXN3, NT5DC3, NT5M, NTRK3, NUAK2, NUDT18, NUFIP2, NUP210, OAS1, OBSCN, OCLN, OCRL, OR11A1, OSBPL1A, OSBPL2, OSER1,
OSGIN2, OTUD1, OTUD3, OVGP1, OXA1L, P2RY1, P4HA3, PACC1, PADI3, PAK4, PALM, PAPPA, PAQR5, PARD6B, PARP16, PARP6, PATJ, PATL1, PATZ1, PAWR, PAX7, PAXBP1, PCBP1, PCBP2, PCDHA11,
PCDHA12, PCDHA9, PCDHAC2, PCGF1, PCGF2, PCM1, PCSK1N, PDE3A, PDE4D, PDE9A, PDGFD, PDGFRL, PDLIM5, PDP2, PDZD4, PECR, PELI2, PELO, PER1, PER2, PERP, PEX5, PFKFB3, PGPEP1, PHF1,
PHF21A, PHF21B, PHGDH, PHKA1, PHLDA1, PHLDA3, PHLDB3, PI4K2A, PICK1, PIGL, PIK3CG, PIKFYVE, PIM3, PIP4K2C, PIP4P1, PIR, PITPNM1, PKD1, PKD1L2, PKDCC, PKP2, PLA2G4A, PLAAT3, PLAU, PLCD3,
PLCH2, PLCXD1, PLD3, PLD6, PLEKHA7, PLEKHA8, PLEKHG3, PLEKHH3, PLEKHM1, PLIN4, PLK3, PLPP1, PLPP2, PLPP5, PLPPR3, PLS1, PM20D1, PNPLA7, POLD4, POLL, POLR1D, POLR2I, POLR3D, POLRMT, PON3,
POPDC1, POPDC3, PPFIBP2, PPL, PPP1CC, PPP1R12B, PPP1R14A, PPP1R15A, PPP1R15B, PPP1R16B, PPP1R18, PPP1R3B, PPP2R2A, PPP2R2C, PPP3R1, PPTC7, PRAG1, PRDM13, PRDM16, PREPL, PREX1, PRKAB2, PRKCG, PRKD2, PROCR,
PROS1, PRPF39, PRR15, PRR36, PRRC1, PRTG, PRX, PRXL2A, PTEN, PTGES, PTGR1, PTGS2, PTPRH, PTPRM, PTPRQ, PWWP2B, PXMP4, PXYLP1, QPCT, R3HDM2, RAB11FIP5, RAB21, RAB39A, RAB3A, RAB3D,
RAB3IL1, RAB3IP, RAB5A, RABGGTB, RADIL, RALGDS, RAP1GAP, RAPGEF5, RARA, RARB, RARG, RASGEF1A, RASSF3, RBFOX3, RBM15, RBM20, RBM24, RBM33, RCAN3, RCOR2, RDH11, REEP2, REEP6, RELB, RELT,
RETSAT, REXO2, RFFL, RGCC, RGS17, RHBDD2, RHOB, RHOF, RHPN2, RILPL1, RIMKLB, RIMS3, RMP64, RNASEH2B, RNF144A, RNF145, RNF168, RNF19B, RNF41, RNF43, RNF44, RP9, RPAIN, RPL13A, RPL39L,
RPL4, RPS11, RPS14, RPS16, RPS23, RPS27L, RPS6KA6, RSAD1, RSL24D1, RSPO3, RUNX3, RYR1, S100A3, S100A4, S100P, SACK1G, SALL4, SAMD4B, SAMD5, SAMD8, SAT2, SBNO2, SCAMP1, SCD, SCD5,
SCN8A, SCPEP1, SDCCAG8, SELENBP1, SEMA3E, SEMA4G, SEMA6B, SEPTIN3, SERINC1, SERINC5, SERPINI1, SESN1, SESN2, SESN3, SEZ6L2, SFRP1, SFSWAP, SFT2D3, SFTPA2, SGCD, SGSH, SGSM1, SGTB, SH2B2, SH2D3A,
SH3RF3, SHC2, SHE, SHISA3, SIAE, SIGIRR, SIGLEC1, SINHCAF, SLC14A1, SLC16A4, SLC16A5, SLC16A8, SLC1A5, SLC22A3, SLC23A1, SLC25A25, SLC25A29, SLC25A43, SLC26A11, SLC27A2, SLC27A5, SLC29A2, SLC30A1, SLC35F6, SLC38A1,
SLC39A9, SLC3A2, SLC40A1, SLC45A4, SLC47A1, SLC49A4, SLC4A11, SLC5A10, SLC6A17, SLC7A2, SLC7A7, SLC8A2, SLCO1B3, SLIT3, SLURP1, SMAD2, SMAD3, SMG9, SMIM15, SMIM29, SMOC1, SMOX, SNAP91, SNORC, SNURF,
SNX18, SNX5, SOCS2, SOCS3, SOCS4, SOCS6, SOX12, SPATA18, SPATA20, SPATS2, SPDEF, SPINT2, SPRED3, SPRY2, SPTB, SPTSSA, SQSTM1, SRC, SREBF1, SRPX2, ST3GAL5, ST6GAL1, STAT4, STEAP2, STK32B,
STK35, STN1, STOM, STRA6, STRN4, STX19, STX1A, STX3, STX6, SULT2B1, SUPT5H, SYBU, SYF2, SYNGR2, SYT6, TACC2, TAF1D, TAF9, TBC1D15, TBC1D26, TBC1D3L, TBC1D8, TBX18, TC2N, TCEAL1,
TCIM, TCIRG1, TCP11L1, TDRP, TEAD2, TESC, TF, TFAP2A, TFAP2C, TFE3, TGFBR3, TGIF1, THAP8, THBS3, THEM6, THRA, THSD4, TIAL1, TJP3, TKFC, TKT, TM2D3, TM4SF1, TM4SF4, TMC5,
TMC6, TMED4, TMEM120B, TMEM135, TMEM144, TMEM151A, TMEM156, TMEM164, TMEM167B, TMEM183A, TMEM184A, TMEM238, TMEM263, TMEM37, TMEM38B, TMEM39A, TMEM41B, TMEM59L, TMEM8B, TMEM91, TMOD3, TNFRSF10B, TNFRSF10C, TNFRSF1A, TNXB,
TOB1, TOM1, TOM1L1, TOMM20, TOX2, TP53I3, TP53INP1, TP53INP2, TP53TG3F, TPM2, TPPP, TPPP3, TPRA1, TRERF1, TRIAP1, TRIM11, TRIM13, TRIM23, TRIM32, TRIM46, TRIM52, TRIM7, TRIP10, TRPM4, TSC22D1,
TSC22D3, TSEN54, TSKU, TSPAN7, TSPYL5, TTC28, TTC7A, TUB, TVP23B, TWIST1, TWIST2, UAP1L1, UBALD1, UBE2H, UBE2Q2, UBE2R2, UBFD1, UBL4A, UFM1, UGDH, UGT1A7, UHRF2, UIMC1, ULK1, UNC93B1,
UPK3B, URI1, USP3, USP36, USP49, USP50, UTP15, VAT1, VAV1, VAX2, VCPKMT, VEZT, VGLL3, VPS35L, VPS37A, VSIG10L, WASF2, WBP2, WDR41, WDR49, WDR72, WHRN, WNK2, WNT9A, XKRX,
XPOT, XRCC1, YARS1, YBEY, YIPF4, YOD1, YPEL2, YPEL5, ZBED6, ZBTB11, ZBTB25, ZBTB34, ZBTB43, ZBTB5, ZCCHC8, ZDHHC17, ZDHHC9, ZFAND5, ZFP36, ZIC2, ZMAT3, ZMYND12, ZNF219, ZNF277, ZNF280A,
ZNF280C, ZNF280D, ZNF296, ZNF385A, ZNF460, ZNF467, ZNF469, ZNF513, ZNF524, ZNF526, ZNF558, ZNF567, ZNF574, ZNF575, ZNF579, ZNF581, ZNF592, ZNF678, ZNF711, ZNF787, ZNF853, ZNF865, ZNF875, ZNG1E, ZP3,
ZSWIM6, ZXDC, ZYG11A
